Gene set: MCF7 AC480 10UM 24H
Species: Homo sapiens
Database: Enrichr library Sciplex Drug Perturbation Signatures 2025
Set type: genes differentially expressed after treatment with a drug or compound
Resource: https://jaspar.elixir.no/

Up-regulated or higher (499):
SERINC5, KLHL36, GTF2IRD1, NOXA1, CERS6, CCNG1, XIAP, FXYD3, AKR1A1, CMBL, RAB7A, RFX7, COP1, EGFL7, IREB2, ARHGAP21, LRMDA, MARCHF5, TSPAN15, TMEM41B, TPD52, NLK, LGALS3, TM7SF2, LNPEP,
ANXA2, NUFIP2, TXNRD1, TBC1D9, PROSER2, REST, KDM2B, GNB1, CHKA, SASH1, HLA-E, RPL23A, ABCA12, ERGIC1, SYDE2, TBX2, SRPK2, ATRAID, HSPB1, MVD, CAPZA2, GIGYF1, ERBB3, KLHL24, SQSTM1,
SLC3A2, GINM1, RALGPS2, ASPSCR1, OSBPL9, AKAP10, TJP2, NBAS, SETD1B, BICDL1, ELF3, STK10, SHTN1, CTBP2, KRT80, AFG1L, NCKAP1, NUCB2, CUTA, HDAC1, NXNL2, HIVEP3, CBFA2T2, STK24, ZDHHC7,
RPS6KA2, NINL, FNBP4, WWP2, ANKRD17, CD24, WIPI1, NANS, KRT10, ITPRID2, TRPC4AP, PAN3, MARK2, RPS9, SRGAP1, KIDINS220, CNKSR3, TRNAU1AP, ELP2, HDLBP, RAD23A, NT5C2, WNK1, UBXN7, ZKSCAN1,
BCAS1, TOM1L1, RPL37A, ZNF83, TACSTD2, PAFAH1B1, FHIT, SREBF1, ZNF236, KMT2E, PTGR1, ATF7IP2, PCDHB16, RAB29, TESK2, ADCY1, ARHGEF3, DHCR7, HOMER2, SNX14, METRNL, HADHB, RPL28, GSTK1, HSPA5,
ATP5F1E, TOB1, LRP1B, CLDN3, HSDL1, ZMYM2, DSTN, TTLL10, ZNFX1, RPS11, TMC4, MGAT4A, TAPBP, ERC2, SLC19A2, ICA1, FTL, UBE2D3, RAB6A, FOXP1, CHD8, NPC1, PPARA, DIP2B, NEDD9,
NOSIP, ANKRD28, ANO10, CELSR2, MTSS1, WASHC4, FHIP1A, DST, UBN1, DDX24, TIMP2, KAZN, ENSA, SNRNP70, PIP5K1A, ST6GALNAC2, NBEA, RPS18, PXDN, VPS41, SREBF2, CALR, DSPP, TBL1X, WWP1,
IFI27, MIGA1, GULP1, RPLP0, TRIP4, DIAPH2, PRDM4, BAZ2A, HIF1A, MUC1, NOS1AP, MUSK, PRPF40A, PIK3R1, RICTOR, RPS21, KDM5B, EXOC4, EPHA4, ABL2, RNF213, WDR59, PATJ, SGMS1, EIF4G3,
PRKAG1, PPP6C, NAV1, SEZ6L2, RPL12, RPS16, KCTD20, INSIG1, SHARPIN, RARS1, RAB11FIP1, CLCN3, FTH1, ELF2, CLASP1, MYOF, ZNF43, GM2A, JMJD1C, CCDC12, PHF21A, CUX1, CDK17, PPP1CB, RPS6,
DDX42, ACIN1, AARS1, STAU1, SLC7A2, PRXL2A, RTN3, NSMCE2, SCAF11, LASP1, MAVS, RABGAP1L, YME1L1, USP8, CPT1A, RNF150, DDOST, SHANK2, CCDC125, TBCK, RPS2, GOLGA2, ELOF1, CERCAM, ATP6V1C1,
GRN, SIL1, SCFD1, GSE1, SVIL, TPCN1, MICU1, ACTG1, PLD3, GRINA, N4BP2L2, FLNA, ALCAM, TBC1D5, HACD3, AGPAT3, RNFT1, ATP2B4, ROCK2, KRT19, MARCHF6, CRACD, RPL18, TTC39A, CCNI,
SPAG9, ACAP2, SUFU, TMSB10, TXNIP, LRRFIP2, TTC39C, ARHGEF4, ATMIN, NQO1, JARID2, PCBD2, TM7SF3, TMEM64, KMT5B, MYO9A, ATP9A, BCAS4, RNF169, MAST4, MACC1, ARIH1, MYO10, XBP1, AOPEP,
CNOT4, PREPL, NCOA3, CXXC5, ARHGAP44, PARP14, PMS2, COXFA4, CST3, CLDN4, CERS4, ARFGEF2, WIPF1, GPBP1, PLA2G12A, LRBA, RAD51B, STARD13, MTMR1, RALGAPA1, ZC3HAV1, PTPN12, DDX10, TKT, CNNM2,
FOXN3, GDF15, NHLRC3, PCED1B, AGAP1, NPC2, VSIG10, AKAP9, UBA52, SFSWAP, PPA2, WDSUB1, TFDP2, CLIP1, ZZEF1, PPM1H, GPRC5A, EPB41, ARID1A, COL18A1, PRKCI, ZZZ3, PARG, STAT3, RBBP5,
PKN1, HSP90B1, DSCAM, ACSS2, N4BP2, RCAN2, LARGE1, SEMA4B, RPL36AL, STRBP, TMED10, PIK3CB, ATP6V1G1, PLCB1, TRAPPC10, OSBPL1A, RBM3, CSDE1, AKT1, DNAAF9, SLC4A10, GOLGA4, GOLM2, PCM1, UBE2E2,
CLMN, EXPH5, ATRNL1, APPBP2, MXI1, PSMG2, ADAM10, RPL29, ARMH3, MTUS1, CDC42BPB, ARID2, BRWD1, KAT6B, PFKP, DENND4A, PTPRF, AHDC1, ZNF217, SFTPA2, FDPS, PRSS8, ANAPC5, PIK3C2A, ZNF148,
FAM13B, PDPR, WSB1, TCAF1, OGA, MORF4L2, HERC4, SSBP2, MDK, DCDC2, SACK1B, MLPH, SLC39A6, NRCAM, PPIC, FLNB, ZHX2, QKI, LAGE3, IFI6, IBTK, FBXO42, BCAS3, CALCR, MEAF6,
NECAB1, UBE2R2, SETD2, RACK1, IDI1, SCD, TTC28, TTC3, SRBD1, NBPF15, SPDEF, RTCB, ZMYM4, CAPZA1, WDPCP, MDM4, DYRK1A, TACC2, ELAPOR1, DTNA, FOXK2, KRCC1, ATP6V0E1, HEATR5B, NXN,
MYLIP, MMAB, PRKCH, ITM2B, EVI5, TNPO3, RPL21, DMXL1, RERE, TLK2, DNMT3A, CTNND2, DNAJB6, OGT, RPS19, AFF4, EXOC6B, FBXL18, BLTP1, PAWR, AGR3, ZNF292, MKNK2, APOLD1, HMGCS1,
DNAJC5, EPB41L5, FCHSD2, ORC4, COX19, UBE2H, FBXO28, LDAH, VPS13C, RNF130, LMBR1, CTSA, TBL1XR1, HELZ, FOXJ3, PREX1, LIMD1, ARFGEF3, ANKIB1, MLLT10, CDC73, EDC3, TCF12, FOXA1

Down-regulated or lower (499):
ABAT ABHD2 ABL1 ACOT7 ACSL3 ADAMTS19 AGFG1 AGR2 AHI1 AHNAK AK1 AKAP13 AMMECR1 AMZ1 ANK3 ANKS1B ANP32B AP1G1 APOD AQR AREG ARHGAP32 ARID1B ARID5B ARTN
ASPM ATAD2 ATF7IP ATL3 ATOSA ATP2B1 ATXN7L1 BCAP31 BICD1 BIRC6 BMP7 BMPER BMPR2 BPTF BRAF BRCA2 BRI3BP BRIP1 BTBD7 BUB1 BUD23 CABIN1 CADM1 CADPS2 CALM2
CAMKMT CAMSAP2 CASK CBFB CBR4 CCDC138 CCDC47 CCND1 CCNF CCT2 CD151 CD81 CDK5RAP2 CDK6 CDKAL1 CENPF CENPN CENPP CHCHD2 CHD9 CHLSN CKAP2 CKAP4 CLIC4 CLPTM1
CLSPN CLSTN2 COA1 COL4A5 COMMD10 COPE CORO1C CPA6 CREBBP CS CSE1L CSTPP1 CTNNA1 CTSD CUEDC1 CUL1 CUL3 CYRIB DAAM1 DCAF7 DCTN1 DDX5 DDX6 DENND1A DGKZ
DHDDS DIAPH1 DIAPH3 DIDO1 DNA2 DNAJC1 DNAJC22 DNAJC8 DNMT1 DOK7 DSTYK DTNB DYNC1LI1 DYNC2I2 E2F3 ECE1 EDF1 EEF1A2 EGR1 EIF2A EIF4EBP2 EIF4G1 EIF4G2 EIF5AL1 EMP2
ENO1 ENOX2 EPCAM ERBB4 ERRFI1 ESCO1 ESRP1 EVL EXT1 EZH2 FAF1 FAM222B FANCI FBXL17 FGF12 FGF13 FIGN FIS1 FKBP4 FMN1 FRMD5 FZR1 G3BP2 GABPB2 GALNTL6
GAPDH GATAD2B GFRA1 GINS2 GLCCI1 GNA12 GNA14 GNAS GNB2 GPC6 GRB2 GREB1 GTF3C4 H1-10 H2AZ2 H3-3B H4C3 HACD2 HADHA HECW2 HELLS HMGB1 HNRNPC HNRNPM HNRNPU
HP1BP3 HS6ST3 HSP90AA1 HSPH1 HUWE1 IDE IGF1R IGSF1 ILF3 INO80 INPP4B INTS2 IQCE IQGAP1 IRS1 IRX3 ITGA2 ITGAV ITGB4 ITGB5 JAK1 JAK2 JPT1 KANK2 KAT6A
KDM4B KIF11 KIF14 KIF18B KIF21A KIF22 KNL1 KPNB1 KRT18 KRT8 KYNU LAPTM4A LCLAT1 LCOR LGALS3BP LRIG1 LRP10 LRP8 LY6E MACROD2 MAD1L1 MALRD1 MAML3 MAP3K1 MAP3K20
MAP4K5 MAP7 MAPKAP1 MAST2 MASTL MCM10 MCM3 MCM4 MCM6 MED12L MED13 MED13L MELK METTL2A MGP MIS18BP1 MKI67 MLLT3 MON2 MRPL13 MRPS18A MRPS18B MRTFA MSH3 MSI2
MTCL2 MTHFD1 MUC16 MYBL1 MYH9 MYO19 MYO1B MYO5C NAA15 NALF1 NAPG NASP NAT8 NAV2 NCAM2 NCAPG2 NCKAP5 NCOA2 NDUFAF6 NEBL NFAT5 NFIB NHP2 NHS NHSL1
NIPBL NME1 NOP56 NOP58 NOTCH2 NPAS3 NR2F2 NR6A1 NRG3 NRIP1 NSD2 NUCKS1 NUP107 NUP98 NUSAP1 OAZ1 ODF2 OGDH OSBPL10 PA2G4 PABPC1 PACS1 PARD6B PBRM1 PBX3
PCNT PCNX2 PCSK6 PDE4D PDS5B PDZD2 PFN1 PHB1 PIAS1 PIP4K2A PITPNB PITPNC1 PKM PLEKHA5 PLEKHA6 PLK2 PMEPA1 PNKD PODXL POGZ PPM1D PPM1L PPP1CA PPP1R13B PPP1R13L
PPP2R3C PPP2R5E PPP6R3 PPRC1 PRC1 PRDM2 PRKAR1A PRKCA PRKCE PRKD1 PRKDC PRPF3 PRR11 PRRC2B PRRT3 PRSS23 PSMA7 PTBP1 PTPN1 PTPN4 PTPRE PTPRG PTPRK PTTG1IP R3HDM1
RAB10 RAB31 RAD18 RAD21 RAN RBM14-RBM4 RBM15 RBMS1 RFWD3 RGS6 RHOBTB3 RMND1 RNF168 RNGTT RORA RPL15 RPL30 RPL32 RPL6 RPLP1 RPS29 RPS3 RPS4X RPS6KB1 RUNX1
SAMD1 SCFD2 SDK1 SEC31A SEL1L SEMA3C SEPTIN9 SERPINA3 SFPQ SFXN2 SH3BGRL SH3BP5 SHISA5 SIPA1L3 SKA2 SLC12A2 SLC1A5 SLC20A2 SLC25A17 SLC35D4 SLC38A2 SLC7A5 SLC9A7 SMAD3 SMC4
SMIM14 SMIM44 SMURF1 SMYD3 SNRPB SNTB2 SNX1 SNX29 SON SPATS2 SPIRE1 SPPL2A SPRED2 SPTBN1 SPTSSB SRPK1 ST8SIA6 STIL STMN1 SULF2 SUPT6H SURF4 SYNE2 SYTL2 TAF2
TAF3 TAGLN2 TANC2 TBC1D32 TCF7L2 TCTN3 TET2 TEX2 TFF1 THADA THBS1 THOC2 THSD4 TIAM1 TK1 TMBIM6 TMEM150C TMEM164 TMEM178B TMEM184C TMSB4X TMTC2 TMX1 TNPO1 TNRC6A
TNRC6C TPBG TPI1 TPM3 TPM4 TPR TPT1 TRAF3 TRAPPC12 TRERF1 TRIM37 TRIO TRIP12 TRIR TRPS1 TRRAP TUBA1B TUBB TUBD1 TUBGCP2 TUG1 TXN2 UBR5 UGDH UPF2
USP34 VAV2 VHL VPS13A VPS13B VPS53 VPS72 VTI1A WDFY3 WEE1 WWOX XPO6 XRN2 YWHAB ZFHX3 ZNF280D ZNF3 ZNF367 ZNF407 ZNF638 ZNF704 ZNF804B ZNRF2 ZSWIM6
